GSE184479_1_v_2_aim2_mouse
Mus musculus (genes given as human orthologs), Harmonizome dataset RummaGEO Gene Perturbation Signatures

na㯠cd4+ cells spleen aim2 ko mice cell (control) / (tn) vs aim2 ko cd4+ cells cultured treg conditions 2 days stimulated (2 days) / regulatory (treg) (RummaGEO, )

Study: GSE184479
Link: https://rummageo.com/term-search?q=GSE184479
Set type: gene perturbation
Association: gene-gene perturbation associations by differential expression of genes across RNA-seq samples from NCBI GEO
Measurement: gene expression by RNA-seq

Increased expression (953):
AAAS, AACS, ABCB8, ABCE1, ABCF1, ABCF2, ABHD17C, ABI2, ABITRAM, ACACA, ACAD9, ACLY, ACO1, ACP1, ACSL4, ACSL5, ACSL6, ACTL6A, ACTN4, ACTR1B, ADORA2B, ADSL, ADSS2, AFG3L2, AGPAT3,
AGPAT5, AGPS, AHCY, AHR, AK2, AKAP1, AKT1, ALCAM, ALDH18A1, ALG8, ALMS1, ALYREF, AMPD2, AMZ2, ANAPC15, ANAPC5, ANKRD13B, ANKRD49, ANLN, ANP32B, ANP32E, AP2A1, APEX1, API5, ARCN1,
ARHGAP11A, ARHGAP19, ARHGAP21, ARID3A, ARMCX4, ASF1B, ASPM, ATAD2, ATAD5, ATIC, ATP13A3, ATP2A2, ATP2B4, ATP6V1A, AURKA, AURKB, BARD1, BCAP29, BCAT1, BCL2L1, BCL2L2, BIRC5, BLTP2, BLTP3A, BMS1,
BOP1, BORA, BRCA1, BRCA2, BRD3, BRI3BP, BRIP1, BUB1, BUB1B, BYSL, C11orf86, C18orf54, C19orf47, C1QBP, C4orf46, C9orf152, CAD, CANX, CAPG, CAPRIN1, CARM1, CASP8AP2, CBX5, CCDC116, CCDC14,
CCL1, CCNA2, CCNB1, CCNB2, CCNE1, CCNF, CCP110, CCR8, CCT2, CD40, CD44, CDC20, CDC25A, CDC25C, CDC27, CDC45, CDC6, CDCA2, CDCA3, CDCA5, CDCA7, CDCA8, CDK1, CDK2AP1, CDV3,
CENPC, CENPE, CENPF, CENPH, CENPI, CENPK, CENPM, CENPN, CENPS, CEP104, CEP128, CEP83, CEP89, CHAF1A, CHAF1B, CHAMP1, CHCHD4, CHEK1, CHERP, CHLSN, CHTF18, CIP2A, CISH, CIT, CKAP2,
CKAP2L, CKAP5, CKS1B, CKS2, CLSPN, CLUH, CMSS1, CNDP2, CNOT11, CNOT6, CNOT9, COMT, COPS2, COPS3, COPS5, COQ7, CORO1C, COX17, CPNE3, CPSF2, CPSF4, CPSF6, CRTAP, CSE1L, CSTF2,
CTC1, CTNNA1, CTNNB1, CTPS1, CTSC, CTSW, CUL1, CUL2, CUL7, CWF19L1, CYFIP1, CYP20A1, CYP51A1, DCLRE1A, DCP2, DDB1, DDX1, DDX21, DDX39A, DDX51, DDX56, DEK, DEPDC1, DEPDC1B, DEPDC5,
DGKH, DHCR24, DHDDS, DHFR, DHX29, DIAPH3, DIS3, DKC1, DLGAP5, DNA2, DNAJC10, DNMT1, DNMT3B, DPY19L1, DRG2, DSCC1, DSN1, DSTN, DUT, DYRK3, DZIP3, E2F1, E2F2, E2F3, E2F4,
E2F8, ECD, ECPAS, ECT2, EEA1, EFTUD2, EGLN3, EIF1AD, EIF1AX, EIF2A, EIF2B1, EIF2B5, EIF3A, EIF3B, EIF3L, EIF4A1, EIF4ENIF1, EIF4G1, EIF4H, EIF5A, EIF5A2, ELAC2, ELP2, ELP3, EMC8,
EME1, ENKD1, ENPEP, EPB41, EPRS1, EPS15, ERCC6L, ERGIC1, ERH, ERI1, ERO1A, ESCO2, ESPL1, ETF1, EVI5, EXO1, EXOSC2, EXTL3, EZH2, F2R, FAAP24, FABP5, FADS1, FAM120A, FAM170B,
FAM185A, FANCA, FANCD2, FANCI, FANCM, FAR1, FASN, FASTKD3, FBXO45, FBXO5, FEN1, FFAR4, FHAD1, FIGNL1, FKBP1A, FMR1, FOXM1, FPGS, FRRS1, FTSJ3, FUBP3, FURIN, FZR1, G3BP1, GABARAPL1,
GALK1, GAR1, GARS1, GART, GAS2L3, GCSH, GEMIN5, GEN1, GET4, GFM1, GGA2, GINS1, GINS2, GINS3, GIT1, GJA5, GLMN, GMFB, GMNN, GNAQ, GNL2, GNL3L, GORASP2, GOT2, GPAT4,
GPHN, GPHRA, GPR68, GPR83, GPRASP3, GSPT1, GSTCD, GTF2E1, GTF3C1, GTF3C4, GTSE1, H2AZ1, HARS1, HASPIN, HCCS, HDGF, HDLBP, HEATR1, HEATR3, HELLS, HEMK1, HIRIP3, HIVEP3, HMBS, HMGB1,
HMGB2, HMGCR, HMGCS1, HMGN1, HMGN2, HMGXB4, HMMR, HNRNPA1, HNRNPA3, HNRNPAB, HNRNPD, HNRNPK, HNRNPLL, HNRNPM, HNRNPU, HROB, HSD17B12, HSPA14, HSPA4, HSPA4L, HSPA9, HSPD1, HUS1, IDE, IDH3A,
IDI1, IFRD2, IFT57, IGSF8, IL2RA, IMMT, IMPA2, IMPDH2, INCENP, INTS2, INTS4, INTS5, INTS7, IPO11, IPO5, IPO7, IRAG2, IRF4, IRF8, ITGA5, ITGAV, JCAD, JPT2, KCNQ5, KHSRP,
KIAA1191, KIF11, KIF14, KIF15, KIF18A, KIF18B, KIF20A, KIF20B, KIF22, KIF23, KIF2C, KIF4A, KIF7, KIFAP3, KLHL27, KNL1, KNOP1, KNSTRN, KNTC1, KPNA2, KPNA3, KPNA6, KPNB1, LARP4, LARP7,
LDHA, LEO1, LIG1, LIG3, LITAF, LMAN1, LMNB1, LMNB2, LONP1, LPGAT1, LRP8, LRPPRC, LRRC40, LSM8, LUZP1, MAD2L1, MAF, MAP2K3, MAP4, MAPK1, MAPKAPK3, MARCHF8, MARS1, MAST2, MASTL,
MBOAT7, MCM10, MCM2, MCM3, MCM4, MCM5, MCM6, MCM7, MCMBP, ME2, MED14, MED22, MELK, MEMO1, METAP1, METAP2, METTL1, MFN2, MIMS1, MINPP1, MIX23, MKI67, MLEC, MLLT1, MMD,
MMS22L, MPHOSPH10, MRE11, MRPL12, MSL3, MSTN, MTAP, MTBP, MTDH, MTFR2, MTHFD1, MTHFD1L, MTMR9, MTOR, MTPN, MTREX, MXD3, MYBBP1A, MYBL1, MYBL2, MYC, MYDGF, MYEF2, MYO1C, MYO5A,
N4BP1, NAA40, NAA50, NACC1, NAF1, NAP1L1, NASP, NAT10, NCAPD2, NCAPG, NCAPG2, NCAPH, NCBP1, NCF1, NCS1, NDC1, NDC80, NDE1, NDUFS1, NEDD1, NEIL3, NEK2, NEK6, NELFA, NEU3,
NFKB1, NFX1, NHP2, NIFK, NLE1, NLGN2, NMRAL1, NOB1, NOC2L, NOC4L, NOL10, NOL11, NOL9, NOLC1, NOM1, NOP14, NOP16, NOP2, NOP58, NOP9, NPLOC4, NPM1, NSD2, NSL1, NSUN2,
NT5DC2, NTMT1, NUCKS1, NUCLEOLIN, NUDT4, NUF2, NUP107, NUP133, NUP155, NUP160, NUP188, NUP205, NUP37, NUP43, NUP62, NUP85, NUP88, NUP93, NUSAP1, NUTF2, NVL, ODF2, OIP5, ORC2, ORC6,
OXCT1, PA2G4, PABPC4, PACSIN2, PAFAH1B2, PALB2, PALS2, PARP1, PASK, PAXIP1, PBDC1, PCLAF, PCNA, PDAP1, PDCD11, PDCD1LG2, PDE4C, PDHA1, PDLIM5, PELP1, PES1, PFAS, PGAM1, PGK1, PHACTR2,
PHF19, PHGDH, PI4K2B, PIDD1, PIF1, PIGQ, PIGR, PITRM1, PKN3, PLA2G12A, PLAA, PLK1, PLK4, PLOD2, PLP2, PMEPA1, PMF1, PMPCA, PMPCB, PNO1, PNP, POC1A, POLA1, POLA2, POLD1,
POLDIP2, POLE, POLE3, POLH, POLR1B, POLR1G, POP1, PPAT, PPFIBP1, PPHLN1, PPIH, PPM1F, PPM1G, PPP1R14B, PPP1R1B, PPP1R7, PPP2R1B, PPP2R5D, PRC1, PRDX1, PRDX4, PRELID3B, PREP, PRIM1, PRIM2,
PRMT1, PRMT5, PROCR, PRPF19, PRPF31, PRPF4, PRPF40A, PRPS1, PRR11, PRRC1, PSAT1, PSMD1, PSMD12, PSMD2, PSMD6, PSMD7, PSME3, PSME4, PSPC1, PTER, PTMA, PTPA, PTPRS, PUM3, PUS7,
PWP1, RAB8B, RABL3, RACGAP1, RAD18, RAD51, RAD51AP1, RAD54L, RAG1, RANBP1, RAPH1, RARS1, RBBP5, RBBP7, RBBP8, RBM14, RBM19, RBPJ, RCC1, RCC2, RCL1, RDX, RECQL4, REEP3, RFC1,
RFC2, RFC3, RFC4, RFC5, RFWD3, RFX8, RGS16, RHOQ, RIOK2, RNASEH2B, RNF11, RNF26, RNMT, RNPS1, RP2, RPA2, RPIA, RPL7L1, RPN1, RPRD1B, RPS27L, RRM1, RRM2, RRP12, RRP15,
RRP1B, RRS1, RSL24D1, RTN3, RUVBL1, RWDD2B, SAE1, SANBR, SAPCD2, SASS6, SC5D, SCARB1, SEC23B, SEH1L, SELENOH, SELENOI, SENP1, SEPHS1, SEPTIN11, SEPTIN2, SEPTIN8, SERBP1, SESTD1, SF3A1, SF3B3,
SFXN1, SGO1, SGO2, SHCBP1, SHMT1, SHMT2, SHQ1, SIVA1, SKA3, SKP2, SLBP, SLC12A2, SLC12A4, SLC16A10, SLC19A1, SLC25A13, SLC25A15, SLC25A17, SLC29A1, SLC30A2, SLC33A1, SLC35A3, SLC35A4, SLC35G1, SLC39A8,
SLC43A3, SLC75A1, SLC7A1, SLC7A6, SLC9A5, SLC9B2, SLCO3A1, SLF1, SMARCA4, SMARCC1, SMC2, SMPD4, SMYD2, SMYD5, SNRNP40, SNRPD1, SNX5, SOCS2, SPAG5, SPC24, SPC25, SPDL1, SPRED1, SQLE, SRM,
SRPRA, SS18, SSR1, SSRP1, SSX2IP, ST6GALNAC4, ST6GALNAC6, STARD4, STEEP1, STK35, STK39, STMN1, STRAP, STT3A, SUPT16H, SUV39H1, SUZ12, SYCE2, SYNCRIP, SYNGR2, SYNPO, SYT12, TACC2, TACC3, TAF11,
TAF2, TARBP1, TBC1D7, TBL3, TCF19, TCOF1, TCP1, TDG, TEAD1, TEDC1, TENT4A, TFDP1, TFRC, TGFB1, TGS1, THG1L, THOC3, THOP1, TICRR, TIMM8A, TIPIN, TK1, TKT, TLCD1, TM9SF4,
TMBIM1, TMEM168, TMEM97, TMPO, TNFRSF13B, TNFRSF4, TOMM40, TOMM70, TONSL, TOP2A, TOPBP1, TPI1, TPM4, TPST1, TPX2, TRAIP, TRIM28, TRIM37, TRIP12, TRIP13, TROAP, TSLIG3A, TTF2, TTK, TUBA1B,
TUBA1C, TUBB, TUBB4B, TUBE1, TWSG1, TXLNA, TXN, TXNRD1, TYMS, U2AF1, U2SURP, UAP1, UBA1, UBA2, UBAP2, UBAP2L, UBE2A, UBE2C, UBE2E3, UBE4B, UBTD2, UBTF, UBXN2A, UCK2, UGDH,
UHRF1, UMPS, UNG, UPF1, USP1, USP10, USP14, USP46, USP49, USP5, USP54, UTP15, UTP4, UTP6, VAC14, VCL, VCP, VDAC1, VDAC2, VDAC3, VKORC1L1, VPS35, WARS1, WDHD1, WDR12,
WDR3, WDR33, WDR35, WDR36, WDR43, WDR5, WDR75, WDR76, WDR77, WDR90, WEE1, XPO4, XPO5, XPOT, XRCC5, YBEY, YBX3, YDJC, YKT6, YWHAE, ZDHHC2, ZDHHC6, ZFP41, ZMYND19, ZNF106,
ZNF318, ZWILCH, ZWINT

Decreased expression (852):
ABCA7, ABCB9, ABCC5, ABCD4, ABHD8, ABR, ABTB2, ACAD10, ACAD8, ACAP1, ACBD3, ACIN1, ACOXL, ACP3, ACP5, ACSS1, ACSS2, ACTN1, ACVRL1, ADAMTS10, ADAMTS14, ADAMTSL4, ADCY6, ADCY7, ADD1,
ADD3, ADGRE5, ADRB2, AFAP1, AFP, AGRN, AGT, AKAP8L, AKNA, ALDH4A1, ALDH5A1, ALKBH4, ALS2CL, AMIGO2, AMPD3, ANKMY2, ANKRD13D, ANKRD63, ANKS3, ANKS6, ANO8, ANXA11, AP1M2, AP3D1, AP3M2,
AP5Z1, APBB1, APPL2, ARAP1, ARC, ARHGAP26, ARHGAP29, ARHGAP4, ARHGAP45, ARHGAP9, ARHGEF1, ARHGEF10, ARHGEF18, ARHGEF4, ARID3B, ARID4A, ARL4A, ARL4C, ARL4D, ARL5C, ARMCX2, ARRB2, ARSA, ART3, ART5,
ASB13, ASCL3, ATG101, ATG12, ATG16L1, ATN1, ATP1B3, ATP6AP1, ATP6V0A2, ATP8A1, AUH, AVIL, AXIN2, B4GALNT1, BAG3, BAIAP3, BAMBI, BBC3, BBS2, BCL7B, BICRA, BICRAL, BIN2, BIRC2, BLTP1,
BLVRB, BMF, BSCL2, BSDC1, BTG1, BTG2, C12orf57, C19orf38, C1QB, C1QC, C22orf39, C2CD2, C2orf42, CA7, CACNA2D4, CACNB1, CAGE1, CAMTA2, CANT1, CAP2, CARD6, CARNS1, CBX4, CBX7, CC2D1A,
CCDC102A, CCDC142, CCDC171, CCDC30, CCDC9, CCM2, CCNL1, CCPG1, CD1D, CD247, CD27, CD4, CD40LG, CD53, CD68, CD84, CDC42BPG, CDC42EP3, CDH24, CDK2AP2, CDKN1B, CDKN1C, CDKN2AIP, CEP63, CERS4,
CERS6, CHKB, CHRNA2, CHRNB2, CHST10, CIART, CITED2, CIZ1, CLIP2, CLK1, CLK3, CLK4, CNGA1, CNKSR3, CNPPD1, COL11A2, COL23A1, COLEC12, CPA3, CRACD, CREBL2, CRTAM, CTDSP1, CTPS2, CTSD,
CTSL, CXCR4, CYB561D1, CYLD, CYP2S1, CYP39A1, CYP4V2, CYRIA, CYTH1, CYTH2, CYTIP, D2HGDH, DAPL1, DAPP1, DBNDD2, DCAF11, DCAF5, DCP1B, DCUN1D3, DDB2, DDIT3, DDX5, DEDD2, DENND1C, DENND2D,
DENND3, DENND5A, DFFB, DGAT1, DGKA, DGUOK, DHX40, DHX57, DISP1, DLGAP4, DLX1, DMAC2, DMBT1, DNAH8, DNAJB4, DNAJB9, DNM2, DOP1B, DTX1, DTX3, DUSP1, DUSP10, DUSP28, DZIP1, E4F1,
EBPL, ECM1, EEIG1, EHBP1, EHD3, ELF1, ELF2, EME2, EML3, ENDOV, ENPP1, ENPP5, ENTPD6, ENTREP3, EPAS1, EPB41L1, EPC1, EPS15L1, EPSTI1, ERCC5, ERO1B, ESCO1, ESYT2, EVI2B, EVL,
EXD2, EYA2, EZH1, F12, F2RL1, FAAH, FAM117A, FAM13B, FAM168A, FAM193B, FAM234A, FAM78A, FBRS, FBRSL1, FBXL12, FBXL22, FBXO24, FBXO33, FBXO7, FBXW4, FCHSD1, FEZ2, FGD3, FHDC1, FHIP2B,
FILIP1L, FLCN, FMNL1, FNDC10, FOS, FOXJ2, FOXQ1, FRAT2, FRMD8, FRY, FUZ, FYB1, GAB3, GABRR2, GADD45A, GALT, GBA2, GCC1, GGA1, GGT1, GGT5, GIGYF1, GIMAP4, GIMAP8, GLIPR1,
GMFG, GMIP, GPR108, GPR132, GPR183, GPRASP1, GPRC5B, GPS2, GPSM3, GRAMD1A, GRAMD4, GRINA, GRK2, GRM6, GSDMD, GSN, GTF2I, GTPBP2, H1-2, H2AC25, HCST, HDHD5, HECTD3, HELZ2, HERPUD2,
HES6, HEXA, HEXD, HEXIM1, HID1, HLA-DOB, HMG20A, HOXA6, HPS1, HPS3, HRH2, HSD11B1, HSD17B11, HSD17B8, HSDL1, HSH2D, HSPA2, ICOSLG, ID2, IDUA, IER5, IFI27L2, IFT80, IKBKB, IKBKE,
IL17RA, IL21R, IL27RA, IL7R, INAFM1, ING2, ING4, INPP1, INPP4A, INPP5E, IP6K1, IQCE, IQCN, IQGAP2, IQSEC1, IRAG1, IRAK3, IRF2, IRF7, IRF9, IST1, ITGA3, ITGB3, ITGB7, ITK,
ITM2B, ITPRIP, JAG2, JAKMIP1, JUN, JUNB, JUND, KANSL1L, KBTBD11, KBTBD2, KCNA2, KCNH3, KCNMB4, KCNRG, KCTD12, KDM7A, KHDC3L, KHNYN, KIF21B, KIFC2, KLF11, KLF2, KLF3, KLF4, KLF6,
KLHDC1, KLHL18, KLHL3, KLHL5, KMT5B, KRABD3, L1CAM, LANCL1, LATS2, LDLRAP1, LEF1, LEMD2, LETM2, LETMD1, LGALS8, LIME1, LIMK2, LIPA, LLGL2, LMBR1L, LMNTD1, LOC728743, LRCH4, LRIG2, LRRC1,
LRRC23, LRRC3B, LYPD3, LYPD6B, LYST, MACF1, MADD, MAF1, MAFF, MAML2, MAN1C1, MAP1LC3B, MAP2K6, MAP3K14, MAP4K3, MAPK14, MAPK8IP3, MAPRE3, MARK2, MAST3, MATK, MAU2, MCL1, MCOLN2, MCOLN3,
MCTP2, MEIS3, METAP1D, MIA3, MICALL1, MINDY1, MKNK1, MKRN1, MLLT10, MLYCD, MMP15, MOB3C, MPPE1, MPRIP, MROH1, MSL2, MYLIP, MYZAP, N4BP2L1, NACAD, NACC2, NAPG, NAT14, NBR1, NCK2,
NCKAP5L, NDRG3, NEDD4L, NEIL1, NEMP2, NFE2, NFKBIA, NFKBIZ, NLK, NLRC4, NOD1, NPC2, NR3C1, NRBP1, NSG2, NTRK3, NXPE3, OAS3, OCEL1, ODAD1, OGFOD2, OR2H2, OR4Q3, OS9, OSBPL5,
OSBPL9, OSER1, OTUD1, OTUD5, OTULINL, P4HTM, PACS2, PADI3, PALM3, PAN3, PARP10, PARP16, PARP4, PARP6, PARP8, PATJ, PAXX, PBXIP1, PCED1B, PCGF1, PCMTD1, PDE11A, PDE1B, PDE3B, PDE4B,
PDE8A, PDK1, PDLIM1, PELI1, PERM1, PFKFB4, PGAP6, PGLYRP2, PHF1, PHF12, PHF21A, PIGV, PIK3CD, PIK3IP1, PIK3R5, PITPNM1, PJA1, PKD1, PLCB2, PLCL2, PLD3, PLEKHA5, PLEKHA7, PLEKHG2, PLEKHM1,
PLEKHN1, PLK2, PLPP6, PNMA8C, PNPLA7, PNRC1, POLI, POU6F1, PPCDC, PPM1H, PPOX, PPP1R13B, PPP1R15A, PPP1R37, PPP1R9B, PPP2R5A, PRF1, PRICKLE3, PRKCQ, PRKCZ, PRKD2, PRR14, PRSS53, PRXL2C, PSTPIP1,
PTEN, PTPN18, PTPRE, PTPRN, PTTG1, PXYLP1, QTGAL, RAB33B, RAB3IP, RABAC1, RALGPS2, RANBP10, RAPGEF2, RAPGEF4, RARG, RASAL1, RASAL3, RASGRP2, RASSF2, RAVER2, RBM48, RCN3, RELA, RELCH, RELL2,
RERE, RESF1, RETREG1, RETREG2, RETREG3, REXO5, RFLNB, RFX2, RFXANK, RGL2, RGMB, RGS11, RGS14, RGS2, RHBDF2, RHOBTB2, RIC8B, RIGI, RIN3, RINL, RIPOR1, RIPOR2, RND1, RNF122, RNF144A,
RNF146, RNF166, RNF167, RNF213, RNF32, RNF43, RNPEPL1, RRAD, RTN4RL1, RUNDC3B, RUSC1, S1PR1, S1PR4, SAMTOR, SARAF, SATB1, SAXO4, SBF1, SCG5, SCML4, SEC22C, SEC31B, SELENON, SELENOO, SEMA4A,
SEMA4B, SEMA4F, SENP7, SERPINI1, SERTAD1, SERTAD2, SESN1, SETD4, SH3BP1, SH3GLB2, SH3KBP1, SH3PXD2A, SHF, SHFL, SHISA5, SHLD1, SIAH2, SIDT1, SIK1, SIPA1L2, SIRPA, SIRT7, SLA2, SLAIN1, SLAMF6,
SLC12A7, SLC12A9, SLC16A5, SLC25A23, SLC25A27, SLC26A11, SLC35D2, SLC46A3, SLC49A4, SLC8B1, SMAD7, SMARCA2, SMG9, SNAI1, SNRK, SNTB2, SNX33, SOCS3, SORBS3, SORL1, SOX8, SP100, SP9, SPATA2L, SPATS2L,
SPG7, SPTY2D1, SQSTM1, SRMS, SRPK2, ST3GAL6, ST7L, ST8SIA4, STAT4, STK17B, STK38, STX5, SYF2, SYNE2, SYNE4, TAF7, TAF8, TAGAP, TBC1D2B, TCAIM, TCF7, TCHP, TCP11L2, TDRD7, TDRP,
TECPR1, TESPA1, TFCP2, TGFB1I1, THEMIS, THRA, TIPARP, TJP3, TK2, TLK2, TM6SF1, TMC6, TMEM106A, TMEM167B, TMEM191C, TMEM243, TMEM265, TMEM43, TMEM63A, TMEM71, TMEM87B, TMIE, TMPRSS2, TNFAIP3, TNFRSF1A,
TOB1, TOP3B, TPRA1, TRAF1, TRAF3IP2, TRAF3IP3, TRAF5, TRAFD1, TRAT1, TRIB2, TRIM11, TRIM13, TRIM21, TRIM26, TRIM56, TRIM62, TRIM65, TRMO, TRMT10B, TSC22D1, TSC22D3, TSLIG3C, TSPAN32, TSPYL1, TTC13,
TTC17, TTC28, TTC38, TULP2, TUT7, TXNIP, TYK2, TZMP1, UBA7, UBAC2, UBE2D1, UBE2H, UBXN11, UCK1, UCKL1, UNC45A, UNC5A, USE1, USF1, USF2, USP11, USP28, USP32, USP35, VEZF1,
VIPR1, VPS11, VPS9D1, VWA3B, WBP2, WDFY2, WDR13, WDR97, WFIKKN2, WHAMM, WIPF1, XPC, XYLT2, YIPF3, YPEL3, YPEL5, ZBTB2, ZBTB21, ZBTB4, ZC3H12A, ZCCHC7, ZCWPW1, ZER1, ZFAND2B, ZFAND3,
ZFHX2, ZFP2, ZFP36, ZFP36L2, ZFYVE27, ZGPAT, ZMYND11, ZMYND8, ZNF12, ZNF18, ZNF212, ZNF263, ZNF276, ZNF287, ZNF354C, ZNF394, ZNF438, ZNF467, ZNF579, ZNF592, ZNF622, ZNF652, ZNF707, ZNF746, ZNF830,
ZNRF1, ZSCAN10
